Gene list: CPC013 PC3 24H-BRD-K80786583-10.0
Species: Homo sapiens
Database: Enrichr library LINCS L1000 Chem Pert
Set type: genes differentially expressed after treatment with a drug or compound
Resource: https://clue.io/

Up-regulated or higher (55):
- APEH (acylaminoacyl-peptide hydrolase)
- FAIM (Fas apoptotic inhibitory molecule)
- ADCY2 (adenylate cyclase 2)
- CFH (complement factor H)
- ATXN10 (ataxin 10)
- MAIP1 (matrix AAA peptidase interacting protein 1)
- MPIG6B (megakaryocyte and platelet inhibitory receptor G6b)
- CRBN (cereblon)
- CREB1 (cAMP responsive element binding protein 1)
- PTK2B (protein tyrosine kinase 2 beta)
- ATP1A1 (ATPase Na+/K+ transporting subunit alpha 1)
- ABHD2 (abhydrolase domain containing 2, acylglycerol lipase)
- CD93 (CD93 molecule)
- CDHR1 (cadherin related family member 1)
- SNCA (synuclein alpha)
- ABI2 (abl interactor 2)
- BAZ2A (bromodomain adjacent to zinc finger domain 2A)
- ASRGL1 (asparaginase and isoaspartyl peptidase 1)
- CDKN2A (cyclin dependent kinase inhibitor 2A)
- RFC5 (replication factor C subunit 5)
- CCKAR (cholecystokinin A receptor)
- ABCA1 (ATP binding cassette subfamily A member 1)
- ZWINT (ZW10 interacting kinetochore protein)
- RAP1GAP (RAP1 GTPase activating protein)
- TRAPPC3 (trafficking protein particle complex subunit 3)
- IFNA2 (interferon alpha 2)
- CACYBP (calcyclin binding protein)
- PAX4 (paired box 4)
- EHD1 (EH domain containing 1)
- CTRB2 (chymotrypsinogen B2)
- DSG2 (desmoglein 2)
- CCND1 (cyclin D1)
- HSD17B11 (hydroxysteroid 17-beta dehydrogenase 11)
- ZWILCH (zwilch kinetochore protein)
- COL1A1 (collagen type I alpha 1 chain)
- GYS1 (glycogen synthase 1)
- AKT1 (AKT serine/threonine kinase 1)
- CERS4 (ceramide synthase 4)
- BAX (BCL2 associated X, apoptosis regulator)
- CASKIN2 (CASK interacting protein 2)
- SMC1A (structural maintenance of chromosomes 1A)
- CA5BP1 (carbonic anhydrase 5B pseudogene 1)
- ARID1A (AT-rich interaction domain 1A)
- PPP2R3C (protein phosphatase 2 regulatory subunit B''gamma)
- IGHM (immunoglobulin heavy constant mu)
- ERAP1 (endoplasmic reticulum aminopeptidase 1)
- EMC7 (ER membrane protein complex subunit 7)
- PLCE1 (phospholipase C epsilon 1)
- EPOR (erythropoietin receptor)
- ZXDB (zinc finger X-linked duplicated B)
- DTL (denticleless E3 ubiquitin protein ligase adapter)
- DCAF10 (DDB1 and CUL4 associated factor 10)
- ARHGEF3 (Rho guanine nucleotide exchange factor 3)
- HLF (HLF transcription factor, PAR bZIP family member)
- EDA (ectodysplasin A)

Down-regulated or lower (18):
- WASF3 (WASP family member 3)
- FOLH1 (folate hydrolase 1)
- GMIP (GEM interacting protein)
- ATP6V0A4 (ATPase H+ transporting V0 subunit a4)
- DDX27 (DEAD-box helicase 27)
- PPWD1 (peptidylprolyl isomerase domain and WD repeat containing 1)
- BCAR3 (BCAR3 adaptor protein, NSP family member)
- EED (embryonic ectoderm development)
- CDC16 (cell division cycle 16)
- NALF2 (NALCN channel auxiliary factor 2)
- BABAM2 (BRISC and BRCA1 A complex member 2)
- IFNA14 (interferon alpha 14)
- COA1 (cytochrome c oxidase assembly factor 1)
- GUCY1A2 (guanylate cyclase 1 soluble subunit alpha 2)
- TIMM17B (translocase of inner mitochondrial membrane 17B)
- SACK1E (scaffolding CK1 anchoring protein E)
- ATP6V1D (ATPase H+ transporting V1 subunit D)
- APAF1 (apoptotic peptidase activating factor 1)
